Organism: Homo sapiens
Source: Harmonizome dataset Carcinogenome Chemical Perturbation Carcinogenicity Signatures
Set type: small molecule perturbation
Association: gene-small molecule perturbation associations by differential expression of gene following small molecule perturbation
Measurement: gene expression by L1000 assay

Increased expression (3):
ANO10, BCAP29, NUDT9

Decreased expression (13):
PCNA, VIM, CCNB2, LSM5, CIAPIN1, MRPS2, PLK2, ZNF274, CD24, CDS2, FKBP9, PANK2, ZNF133

Set: CRCGN015_MCF10A_48H:E07
methenamine 100.46 um perturbation at 48 h in MCF10A (Carcinogenome)
